Organism: Homo sapiens
Source: Enrichr library RummaGEO DrugPerturbations 2025
Set type: genes differentially expressed after treatment with a drug or compound
Resource: https://rummageo.com/

Up-regulated or higher (689):
ABAT, ABCC8, ACADL, ACCS, ACCSL, ACD, ACER2, ACOXL, ACSS3, ACTA2, ACY3, ADAMTS16, ADAMTS18, ADGRG1, ADRA1B, ADRA2B, AFAP1L2, AHNAK, ALAD, ALDH1A3, ALDH1L1, ALG11, ALKBH3, ALOX5, ALPG,
ALPP, ALS2CL, AMBN, AMOTL1, AMPH, ANK1, ANKRD33B, ANO9, ANXA2, ANXA3, ANXA8L1, APCDD1, APCDD1L, APLP1, APOBEC3B, ARHGAP36, ARHGAP40, ARHGEF16, ARHGEF7, ARL11, ARMCX1, ARPC5L, ARPIN-AP3S2, ARSD, ATP12A,
ATP2B4, ATP6V1G1, ATP7B, ATP8B1, ATP9A, AVEN, B3GALT4, BANK1, BARX2, BCL11B, BCOR, BDNF, BICDL1, BMAL1, BMF, BRME1, BSPRY, BTBD10, BTG2, C11orf42, C11orf52, C11orf71, C14orf132, C19orf33, C1QTNF8,
C2CD4C, C3orf70, C5, C8orf48, C9orf78, CACNA2D2, CACNA2D3, CACNG7, CACNG8, CADPS2, CARD11, CBFA2T3, CBR3, CCDC92B, CCL2, CCL20, CCL24, CCN3, CCNA1, CCNL2, CD59, CD69, CD70, CD9, CD99,
CDC42BPG, CDC42EP5, CDCP1, CDH13, CDH4, CDK5RAP2, CDKN1C, CDKN2B, CDKN2C, CDPF1, CELA2A, CEMIP2, CFC1B, CGREF1, CHP2, CHST1, CHST15, CLDN9, CLEC4F, CLIC5, CLSTN2, CMPK2, CNKSR1, CNNM1, COL17A1,
COL4A1, COL4A4, COL5A1, COL6A6, COL9A3, CREG2, CRLF1, CRYBG1, CRYL1, CSRP1, CST1, CTNND1, CTSO, CUL9, CUX2, CXCL1, CXCL10, CXCL16, CXCR4, CYSRT1, CYTH3, DCHS2, DCLK1, DDB2, DERL3,
DKK3, DLGAP3, DLK1, DMKN, DMRT2, DNAI2, DNAJC15, DNASE1, DOK4, DPYSL2, DSPP, DTX1, DTX4, DUX4, DUXB, DYNLL1, DYSF, ECEL1, EDIL3, EEF1A2, EFEMP2, EFNA1, EFNA2, EFNB2, EFNB3,
EGFL6, EGFLAM, EHBP1L1, ELF3, ELFN1, ELFN2, EMCN, EMP1, ENTHD1, EPHA10, EPHB6, EPS8L2, EPSTI1, ERAP2, ERBB3, ERMAP, ERV3-1, EXOC4, EXT2, F11R, F3, FA2H, FAM111A, FAM111B, FAM163A,
FAM168A, FAM193B, FANCF, FBLL1, FBN3, FBXL16, FBXL18, FBXO27, FBXW2, FCAR, FGD4, FGD5, FGF12, FGF23, FGFR2, FGL2, FHDC1, FIBCD1, FKBP15, FLT1, FLT3, FMNL1, FMO4, FMO5, FN1,
FOXB1, FOXC2, FOXE1, FOXO1, FOXQ1, FPGT-TNNI3K, FRMD1, FRMD4B, FRMD8, FTH1, FUBP3, FUCA1, FUT9, FXYD6-FXYD2, FZR1, GABRB1, GAGE12F, GAGE12G, GAS6, GCNT1, GFY, GID8, GIPR, GJB3, GLE1,
GLMP, GLYATL2, GPC5, GPC6, GPR107, GPR12, GPR17, GPR37, GPR62, GPRC5A, GPX3, GRHL3, GRIK3, GRIP2, GSDME, GSN, GTF2IRD2B, H1-0, H1-10, H1-5, H2AC19, H2AC4, H2AC6, H2BC11, H2BC12,
H2BC21, H2BC26, HAAO, HARBI1, HBQ1, HDAC9, HECW1, HELT, HES2, HEY1, HHLA1, HIBADH, HLA-B, HLA-DQB2, HMG20B, HNRNPUL2, HOXA6, HOXA7, HR, HRNR, ICA1, ICAM1, ID1, IDUA, IER3,
IER5, IER5L, IGDCC3, IGF1R, IGF2, IGFBP3, IGFBP7, IGSF11, IKZF2, IL17RE, IL19, IL32, ING1, INHBB, INPP5D, INSRR, INTS6, IRF2, IRF5, IRF7, IRS2, ITGA3, ITGB4, ITM2B, JPH3,
KBTBD6, KBTBD7, KCNA6, KCNC1, KCND3, KCTD12, KCTD21, KIF12, KLF10, KLF5, KLHL20, KLHL35, KLK1, KLK15, KRT17, KSR2, L1CAM, L3MBTL4, LACC1, LAMA2, LAMB3, LCMT2, LDB3, LFNG, LGALS3,
LGR6, LHFPL6, LHX1, LHX2, LIMS2, LIPT2, LMNB2, LMNTD2, LOXL4, LRAT, LRATD2, LRRC51, LRRK1, LRRN1, LSR, LTB, LTBP1, LTBP3, LVRN, LYPD1, MAB21L1, MAF, MAFB, MAGEH1, MAGI2,
MAML1, MANEAL, MAP6, MAPK4, MAPKAP1, MARCHF9, MATN2, MATN3, MCOLN3, MCTP2, MED19, MEGF6, MEIS3, MEX3B, MFSD6, MGLL, MLNR, MNMIP1, MPPED1, MPZL3, MRFAP1L1, MSANTD3, MSX2, MTMR11, MX1,
MYL9, MYO5B, MYOM3, N4BP2L1, N4BP3, NACAD, NANOGP8, NAP1L3, NAT8, NCSTN, NECTIN4, NEFL, NFKBIA, NHLH2, NHLRC3, NKX2-2, NOTUM, NOVA2, NOXA1, NPNT, NPTXR, NRARP, NRXN2, OAS3, OLFM1,
OLFML2A, ONECUT3, OPN4, OPRL1, OPTN, OR2T33, OR4P4, ORAI3, OSMR, P4HA3, PAEP, PAPOLB, PARP12, PARP14, PARP3, PAX7, PBLD, PCBD2, PCDH9, PCDHAC1, PCDHAC2, PCDHB10, PCDHB12, PCDHB14, PCDHB16,
PCDHB8, PCDHGA4, PCSK2, PDGFA, PDGFD, PDZD2, PDZD4, PER3, PEX11B, PFKFB2, PHLDA2, PHYHD1, PIEZO2, PIGZ, PKP3, PLAAT3, PLCB2, PLEKHG4, PLEKHN1, PLPP6, PLPPR1, PLTP, PLXNA4, PLXNB3, PMCH,
PMEPA1, PNMA2, POLR3GL, POU3F1, PPIC, PPM1J, PRKCB, PRKG2, PRR15, PRRT2, PRSS22, PRUNE2, PSD4, PTGER4, PTGES, PTGR1, PXDN, RAB3A, RAB5B, RAB6C, RAB6D, RAD9B, RAET1L, RALB, RALGPS1,
RBBP7, RBM15, RBM38, RBM8A, RCBTB2, RECK, REXO2, RFPL4AL1, RGL3, RHOD, RIMBP3, RINL, RIPK4, RNASEH2A, RNF122, RNF146, RNF20, RNF34, RORA, RSAD2, RSRP1, RTF2, RTN1, S100A10, SCAMP5,
SCG3, SCGB2B2, SCN3B, SCRN1, SCX, SDC4, SDK1, SDR16C5, SEMA3B, SEMA5B, SEPTIN1, SEPTIN8, SGPP2, SH2D3A, SHANK2, SHOC1, SHROOM4, SLAIN1, SLC12A6, SLC17A8, SLC22A17, SLC24A1, SLC25A30, SLC27A3, SLC2A10,
SLC2A3, SLC35F3, SMAD7, SMPD1, SNAP91, SNN, SNX19, SOCS3, SORL1, SOWAHA, SOX2, SOX9, SP100, SPATA31H1, SPINK13, SPINT1, SPMAP2, SRPK3, SSTR5, SSU72L6, ST6GALNAC2, STAT2, STK4, STON2, STRA6,
STS, STUM, STYK1, SULF2, SUN1, SUSD1, SVEP1, SYCE2, SYT12, SYTL1, TAPBP, TBC1D9, TCL1A, TDRD12, TENM3, TENM4, TEX13B, TFAP2C, TGFB1, TGFB1I1, THBD, THBS3, THSD1, THSD4, TINAGL1,
TIRAP, TJP2, TK2, TLCD3B, TLN2, TLX3, TMC4, TMEM132B, TMEM132E, TMEM134, TMEM176A, TMEM184A, TMEM203, TMEM253, TMEM268, TMEM271, TMEM54, TMEM80, TMEM9B, TMSB4X, TNF, TNFAIP2, TNFAIP3, TNFRSF11A, TNFRSF18,
TNFRSF9, TNS3, TOR2A, TP53I3, TP53INP1, TP53INP2, TPM1, TPRG1L, TPT1, TRIM29, TRIM44, TRIM56, TRIM67, TRMT9B, TRPC6, TSC1, TSC22D1, TSPAN1, TXNIP, TYMS, UBASH3A, UNC5A, UNC93A, UNCX, URAD,
USP17L11, VANGL2, VGLL3, VPS35L, VSIG10, VWA5A, WDR88, WNT10A, WNT6, WNT7B, WNT9A, WWC3, YPEL3, YTHDF1, ZBTB32, ZBTB46, ZC3H13, ZCCHC17, ZDHHC24, ZFP36L1, ZFP62, ZFYVE1, ZKSCAN4, ZNF141, ZNF19,
ZNF311, ZNF436, ZNF44, ZNF445, ZNF462, ZNF469, ZNF524, ZNF525, ZNF703, ZNF747, ZNF780A, ZNF790, ZNF853, ZSCAN4

Down-regulated or lower (622):
AATF, ABCB1, ABCF2, ACACA, ACAD11, ACLY, ACOX2, ACTN2, ACVR1B, ADAMTS1, ADAMTS9, ADAP2, ADI1, ADORA2B, ADRB2, ADSL, AFAP1, AFF3, AGO2, AIFM1, AIMP2, ALDH18A1, ALDH1B1, ALDOC, ALKBH5,
AMER1, AMIGO2, AMOTL2, ANG, ANKH, ANKS6, AOC2, AP2B1, APEX1, APEX2, APLN, APOO, AQP5, ARC, AREG, ARG2, ARHGAP22, ARHGEF10, ARL17B, ARMCX4, ARMCX6, ARRB2, ASCC2, ASIC1, ATIC,
ATP1B2, ATP2A2, ATP5F1B, ATP5MC1, ATP5MC2, ATP5MK, ATRN, BACE2, BCAP31, BCL2L13, BCL2L2-PABPN1, BCL6B, BEND3, BLMH, BLTP2, BNIP3, BRSK1, BST2, BTN3A2, C17orf58, C1QBP, C20orf96, C8orf33, CA12, CA8,
CAMSAP1, CASC3, CBX6, CCDC88C, CCND1, CCND2, CCT2, CCT3, CCT5, CD300LG, CD40, CDC25B, CDC42EP1, CDC45, CDHR1, CDK5R1, CECR2, CENPV, CERK, CERS1, CFH, CHCHD7, CHD7, CHEK2, CHGA,
CHRDL1, CHRNA9, CHRNB4, CHST7, CITED1, CNKSR2, COL2A1, COL3A1, COL4A6, COLGALT2, COMT, COX10, COX7A2, COX7B, COX7C, CPLX1, CPM, CPT1B, CREM, CS, CSRNP2, CSRP2, CTC1, CTNNA1, CTSC,
CUTC, CYB5D1, DAZAP2, DCAF4, DCLK2, DDIT3, DDN, DDR2, DEPDC5, DESI2, DFFA, DHX33, DIP2B, DKC1, DMD, DNAH17, DNAJC12, DNMT3B, DOCK9, DPYSL5, DUS2, DUSP14, DUSP16, DUSP18, DUSP3,
DYNC2I1, EBF3, ECI2, EEF1B2, EFTUD2, EIF1, EIF2B3, EIF3A, EIF3D, EIF3L, EIF4A1, EIF4B, EIF5AL1, ELOC, EMG1, EMP3, ENOPH1, ENTR1, ENY2, EPN2, ESPL1, EXOSC1, EYA1, F8, FABP6,
FAM110B, FAM120A, FAM174A, FAM234B, FBF1, FBN1, FBN2, FBXO21, FBXO7, FGD1, FHAD1, FKBP4, FLII, FLRT2, FMN1, FMNL3, FOXA1, FOXK2, FOXO3B, FOXRED2, FUNDC2, FXR2, GAL3ST1, GALP, GDNF,
GFPT2, GID4, GJA1, GJA5, GJB2, GLDC, GNAZ, GNE, GNGT2, GNL3L, GOLM1, GOT2, GPC4, GPR157, GPRC5B, GRAMD1B, GRPEL1, GTF2IRD1, HDDC2, HINT1, HLA-DMA, HLA-DPA1, HM13, HMGA1, HNF1B,
HNRNPC, HOOK2, HORMAD2, HOXB9, HOXC4, HPS4, HS3ST3B1, HSBP1L1, HSCB, HSP90AB1, HSPA8, HUWE1, IFT172, IFT27, IKBKB, INO80, IPPK, IRAK1, ITPR1, ITPRIPL1, JADE1, JAGN1, JCAD, JMJD6, JOSD1,
JPH1, JPT1, KANSL2, KAT7, KCNH8, KCNJ8, KCNQ4, KCNS1, KCTD15, KHDRBS3, KIAA1671, KLHL13, KLHL4, KPNB1, L3HYPDH, LAMA1, LAMA4, LAMB1, LAMP1, LARP1, LAS1L, LCNL1, LDHA, LDHB, LETMD1,
LGALS3BP, LHX4, LIMA1, LONRF3, LPAR6, LPCAT1, LPIN1, LRIG3, LRRC59, LTAP1, LY6G5C, MAGEC2, MAOA, MAP3K15, MCM4, MDN1, MED10, MEI4, METTL23, MEX3A, MFSD2A, MID1IP1, MIURF, MLXIPL, MPP3,
MPRIP, MRAS, MRPS23, MRTO4, MSN, MSRB3, MTHFD1, MTHFD1L, MTMR4, MYBBP1A, MYC, MYCBP2, MYCL, MYH10, MYH3, MYLIP, MYO10, NAGA, NANOS2, NAT8, NBPF10, NBPF14, NBPF19, NBPF20, NBPF8,
NCAM1, NCAPD2, NDEL1, NDRG1, NDUFA9, NDUFAB1, NDUFB9, NELL2, NF2, NFATC4, NFRKB, NIPSNAP1, NKX2-5, NLGN3, NME1, NOLC1, NOM1, NONO, NOP14, NOP2, NPIPB12, NPIPB6, NR2F1, NR4A1, NR4A3,
NSD2, NSUN2, NT5C3B, NTS, OLIG2, OSBP2, P2RX7, PABPC4, PACC1, PADI3, PARD3, PATZ1, PBDC1, PCCB, PCDH10, PCID2, PCYT1B, PDCD11, PDE9A, PDHA1, PDSS1, PDXDC1, PDZRN3, PES1, PEX26,
PEX5, PFAS, PFKM, PGK1, PHB1, PHEX, PHF8, PHKA1, PHKA2, PIGH, PIGU, PIK3AP1, PITPNC1, PJA1, PKNOX2, PLAC1, PLAT, PLCH1, PLD6, PLEKHA6, PLEKHH1, PLIN2, PLP1, PLP2, POLA1,
POLR1D, POLR1E, POLR3A, POLR3D, POU6F1, PPARGC1B, PPEF1, PRAME, PRDX4, PRKAG1, PRKDC, PROCR, PRPS1L1, PRPSAP2, PRR13, PRR14L, PRR3, PSMA5, PSME3, PTCH1, PTDSS1, PTGDS, PTRH2, PYCR3, PYDC1,
QPRT, R3HDM2, RAB36, RACGAP1, RAI1, RAN, RANBP1, RAPGEFL1, RARB, RARRES2, RASGEF1A, RASL10B, RBM28, RBM33, RCL1, RDH10, REXO2, RFLNB, RIOX1, RNF157, RNF185, RNF215, RNF24, RPL15, RPL19,
RPL23, RPL26, RPL34, RPL7, RPS10, RPS12, RPS15A, RPS20, RPS26, RPS6KA3, RRP1B, RTL6, RYR2, SAMM50, SCG2, SCLY, SCML2, SDHB, SEC14L3, SEC31A, SELENOM, SENP3, SEPHS2, SEPTIN6, SERPINF1,
SFXN4, SH2B2, SH3BGRL, SH3KBP1, SIRAL2, SLC11A2, SLC16A2, SLC1A3, SLC25A19, SLC25A33, SLC25A5, SLC25A53, SLC29A1, SLC35E4, SLC39A14, SLC47A1, SLC4A5, SLC6A3, SLC6A8, SLC8A1, SLC9B2, SLCO5A1, SLITRK5, SMAGP, SMARCD1,
SMARCD2, SMARCD3, SMCR8, SMPX, SMTN, SMTNL2, SNRPF, SNU13, SORD, SOX11, SOX3, SPAG5, SPRY1, SPRYD3, SREBF1, SRI, SRP68, SRPRB, SRRD, SRXN1, SSH2, ST3GAL1, STAC2, STAMBPL1, STARD8,
STAT5B, SUGP2, SULF1, SYBU, TADA2A, TAFA5, TANC2, TANGO6, TBC1D20, TBC1D22B, TBL2, TBX1, TCEAL6, TCERG1L, TENM1, TERT, TEX19, TGFB3, THBS2, THEM6, THOC5, TIMM23, TMBIM6, TMEM100, TMEM106C,
TMEM164, TMEM171, TMEM185A, TMEM258, TMEM71, TMEM98, TMT1A, TMTC4, TNFRSF10A, TNFRSF21, TOMM5, TOP3A, TPST2, TRERF1, TRIM25, TRIM65, TRIM8, TRIP13, TRMT2B, TSPAN18, TSPAN7, TSPYL2, TSR1, TTC28, TTC7B,
TUB, TULP3, TXNDC5, TXNL4A, UBAC2, UBE2C, UBE3C, UBL4A, UBQLN2, UCHL1, UCN2, UFD1, ULK2, UNK, UQCC2, URB1, USP18, USP2, USP32, USP54, UTP14A, UTP18, UTP4, VDAC1, VDR,
VEGFA, VTA1, WASF3, WDR45B, WDR5, WDR77, WNK1, WNK3, XBP1, XPNPEP3, XPO5, XPO7, XRCC6, YARS1, YARS2, YPEL2, ZBED4, ZDHHC9, ZHX2, ZNF16, ZNF251, ZNRF3

Gene list: GSE245270 2 V 0 ISOPROTERENOL HUMAN
Study: GSE245270
